Organism: Homo sapiens
Source: Enrichr library LINCS L1000 Chem Pert Consensus Sigs
Set type: genes differentially expressed after treatment with a drug or compound
Resource: https://maayanlab.cloud/sigcom-lincs/#/Download

Up-regulated or higher (247):
ZNF423 KIF5C GSTZ1 KLF6 PI3 RPS26 FBXL12 PLN LIPT1 CDC42 PRKCH TMOD1 HMGA1 SH3BGR MAL SLIRP FABP5 PDCD10 CD200 THYN1 LAGE3 FAM162A MMD SELENOP GEMIN6
SIRT5 CCK DCUN1D4 DHTKD1 CARHSP1 MPC1 IFITM1 DUSP22 PITX1 AKR1B10 DEFB1 MLF1 RPL26L1 PEG3 MPHOSPH6 CENPF HMBS SMAGP KIF14 MYRF NDUFAB1 NSA2 TTK NRN1 DNTT
GYPC TMSB15A GALNT3 TESC TSNAX CCNB2 GPX7 AK4 MAB21L2 FAM107A LMO4 DYRK4 PLSCR4 MAP2K5 PECR SMYD2 MRPS18B KLK6 HOMER1 UGT2B28 ABHD5 SSR3 EFCAB11 IL17RB HMGCS2
JARID2 PLP1 NAB1 IDH2 DLGAP5 ZIC1 ADD3 ERAP2 EPHA4 ATP6V1D ADM HMMR UCHL1 RGS10 SERPINA1 CSPG5 FABP7 SELENOW COG7 PXMP2 GLRX5 NMI BARD1 APOC3 TPX2
MEIS1 NMU DERA ATP5F1C TM4SF4 IQGAP2 CCDC90B LEPROT GAP43 NSG1 MSX1 PIGP OPHN1 ZNF32 LY6D PTTG1 POLE2 BUB1 BCL11B ST3GAL6 CDC20 MYL6B DLK1 EMX2 NGRN
BEX4 S100B OPTN PLPPR4 S100A7 HSD17B8 CKS1B CHEK1 TIMM9 MAPK13 APOO COX7B CYCS PRIM1 FGFR3 HIGD1A LSM3 LZTS3 ASPM ITM2A PROM1 MKI67 PIP4K2A TSPYL5 MT1F
DAXX PLK1 ITPKB GRB7 MGP GPM6B NDN TYRP1 ITGB1BP1 STEAP1 PODXL CLTB MALL ITM2C ZFP36L2 ATF3 DHRS3 MRPL40 CXCL12 SERPINA3 NPY ASPA MRPS16 HPF1 PPP1R16B
RHOC CHN1 FGF13 SPRR3 B3GNT2 LDB2 AGPAT1 S100A9 OLFML3 CKS2 ABCG2 MSMO1 CDKN3 ECI2 TIMM8B GAL PRKCQ LTF DDAH2 TF SCD5 RBMS1 KHDRBS3 NDUFB3 PDZK1
KIF1A TMEM223 DOK5 VDAC1 NDUFB5 COX5B MDK LMO2 TFPI RBP1 RNASEH2A FOXG1 GUCY1A1 EIF5 HINT1 JPT1 MAPT CRABP1 DIRAS3 COX7C MAFB TUBB2A BID CLDN10 MME
GLDC IL2RG SKP1 NES NDUFB1 SCML1 METTL5 MSRB2 TFDP2 RPP40 MT1M ABLIM1 F2RL1 PLGRKT UQCRH MRPS33 HSPA2 PADI2 BIN1 SEPHS1 ATRAID ANXA1

Down-regulated or lower (248):
THBS1 CTBP2 FBN1 PHTF2 CD55 BCAP31 BCAR3 MMP2 ZHX2 DEGS1 PICALM JCHAIN FOXA1 RRBP1 SLC35D1 EFR3A DSTN FCGR2B APMAP CXCL3 STK26 MEF2C RAB11FIP1 ACADVL HNRNPR
RABGGTB NEDD9 MAP7 ABCG1 SDHA DNAJC12 CUX1 IKZF1 PDIA3 TBXAS1 FUT1 GPRC5A NOTCH2 FAM13A AKR7A2 ZNF217 DCLK1 PRKDC GPNMB BTBD3 LIMA1 IGFBP3 CPM TGFBI CASD1
INHBA NFATC3 KCTD12 TPD52 ITGAM TENT5A NAV2 RRS1 PHACTR2 AGL COL4A3 LY6E PDIA4 CDC42EP3 GRINA PAWR HMG20B OLFM4 TLK2 COTL1 SIK1 ADARB1 RNASE2 APLP2 CPB1
PRKCZ OGT PLEKHM1 LGALS3BP PYGL LGR4 DUSP1 NNMT STK38 MYOF NBPF10 PTGER4 UBE3C SCRIB DNAJA3 HSPA9 TGOLN2 BCAT2 MEST SLC38A1 PIEZO1 TIAM1 CCL20 SRSF11 TPSAB1
TFF3 ESYT1 IKBKE TPSB2 SNAI2 ACTN4 EPS8 PALLD KRT7 PLXNA2 KLHDC10 SPP1 DDX3X LAMB1 HNRNPM P3H2 VPS13C ABCC5 CEACAM6 SFTPB TBC1D9 SIDT2 CAVIN1 NBL1 AXL
CTSZ KIAA0930 CCN1 INPPL1 TLR4 TNC PPFIA1 MTCL1 ELANE SRGN ADCY9 C1QA MSMB XYLT1 AMOTL2 GLS CXCL1 TIMP1 LDOC1 SEC16A AGR2 TOX3 NR3C1 COL14A1 STAT6
TRIO ARHGAP29 MYH9 P4HTM AKR7A3 DDAH1 TMEM158 COL4A5 TMEM176B HSPB8 LAMP1 SMC1A PRKAR1A STIP1 COL4A6 CCN2 FBP1 ADIRF ATP2A3 EIF4G3 ADAM9 SPART COL16A1 OSBPL10 KRT18
ST6GALNAC2 PLD3 TENT4A ZNF804A CTSA TAF2 ADGRG6 ACP5 CCNG2 KRT17 LEF1 EPHA3 C1QB ACTR2 GATA6 ASAH1 SEMA3C AZU1 PRRC2C SLC39A6 VCP PCP4 NVL PBX3 PLXNB2
MYO6 NADK WASHC4 TMEM123 LYZ CDC25B TES TM9SF3 PLCB4 STAP1 NUPR1 COMP SLC34A2 CYP1B1 KRT14 SLIT2 HLA-DQA1 KRT15 AMIGO2 MET GNE HNRNPA2B1 NCOA2 CEBPA TLE4
CDH11 RAB8A CXCL2 RGS13 AKR1B1 DOCK10 TVP23B PEG10 PAFAH1B1 RIN2 PGAM1 TRIB3 NRIP1 QSOX1 DRAM1 ZNF146 NKX2-1 PLA2G7 EXT1 FBN2 LPCAT1 VDR SCUBE2

Gene set: DMP-777
